CPC007 A549 6H-ncgc00183255-01-10.0
Homo sapiens, Enrichr library LINCS L1000 Chem Pert

Set type: genes differentially expressed after treatment with a drug or compound
Resource: https://clue.io/

Up-regulated or higher (36):
- ACSL5 (acyl-CoA synthetase long chain family member 5)
- ANKRA2 (ankyrin repeat family A member 2)
- AOX1 (aldehyde oxidase 1)
- BAHCC1 (BAH domain and coiled-coil containing 1)
- BET1 (Bet1 golgi vesicular membrane trafficking protein)
- BTF3 (basic transcription factor 3)
- BTF3P11 (basic transcription factor 3 pseudogene 11)
- CACNG4 (calcium voltage-gated channel auxiliary subunit gamma 4)
- CACNG5 (calcium voltage-gated channel auxiliary subunit gamma 5)
- CAPN9 (calpain 9)
- CDKL3 (cyclin dependent kinase like 3)
- CEP72 (centrosomal protein 72)
- CLDN7 (claudin 7)
- CTBP2 (C-terminal binding protein 2)
- EEF1A2 (eukaryotic translation elongation factor 1 alpha 2)
- EMC7 (ER membrane protein complex subunit 7)
- HOMER2 (homer scaffold protein 2)
- HTR5A (5-hydroxytryptamine receptor 5A)
- IL17RC (interleukin 17 receptor C)
- JPT2 (Jupiter microtubule associated homolog 2)
- KIF2C (kinesin family member 2C)
- MAB21L1 (mab-21 like 1)
- NOS3 (nitric oxide synthase 3)
- NOX4 (NADPH oxidase 4)
- P2RY2 (purinergic receptor P2Y2)
- PATJ (PATJ crumbs cell polarity complex component)
- PLA2G15 (phospholipase A2 group XV)
- PPARG (peroxisome proliferator activated receptor gamma)
- PRKAR1A (protein kinase cAMP-dependent type I regulatory subunit alpha)
- RAB11B (RAB11B, member RAS oncogene family)
- RAB11FIP2 (RAB11 family interacting protein 2)
- RASGRP2 (RAS guanyl releasing protein 2)
- RBCK1 (RANBP2-type and C3HC4-type zinc finger containing 1)
- SH3BP5 (SH3 domain binding protein 5)
- SYK (spleen associated tyrosine kinase)
- XBP1 (X-box binding protein 1)

Down-regulated or lower (40):
- OGT (O-linked N-acetylglucosamine (GlcNAc) transferase)
- PLXDC1 (plexin domain containing 1)
- PPP1R14B (protein phosphatase 1 regulatory inhibitor subunit 14B)
- TADA3 (transcriptional adaptor 3)
- PLXNA1 (plexin A1)
- GATA3 (GATA binding protein 3)
- PTPRF (protein tyrosine phosphatase receptor type F)
- SSTR3 (somatostatin receptor 3)
- FBXO7 (F-box protein 7)
- RGS5 (regulator of G protein signaling 5)
- TOP2A (DNA topoisomerase II alpha)
- RECK (reversion inducing cysteine rich protein with kazal motifs)
- EDA2R (ectodysplasin A2 receptor)
- PPP1R7 (protein phosphatase 1 regulatory subunit 7)
- GFPT1 (glutamine--fructose-6-phosphate transaminase 1)
- PTMA (prothymosin alpha)
- EVPL (envoplakin)
- SIKE1 (suppressor of IKBKE 1)
- NR4A2 (nuclear receptor subfamily 4 group A member 2)
- FOS (Fos proto-oncogene, AP-1 transcription factor subunit)
- TMED10 (transmembrane p24 trafficking protein 10)
- PTK2B (protein tyrosine kinase 2 beta)
- RPP38 (ribonuclease P/MRP subunit p38)
- PHC1 (polyhomeotic homolog 1)
- EIF3H (eukaryotic translation initiation factor 3 subunit H)
- RPL18 (ribosomal protein L18)
- RAE1 (ribonucleic acid export 1)
- ACTL7A (actin like 7A)
- CASP10 (caspase 10)
- TP53BP1 (tumor protein p53 binding protein 1)
- NUS1P3 (NUS1 pseudogene 3)
- IL17RC (interleukin 17 receptor C)
- PRDM4 (PR/SET domain 4)
- SLC22A1 (solute carrier family 22 member 1)
- SMYD3 (SET and MYND domain containing 3)
- AASS (aminoadipate-semialdehyde synthase)
- FERMT2 (FERM domain containing kindlin 2)
- KCNK5 (potassium two pore domain channel subfamily K member 5)
- ATP6V0D1 (ATPase H+ transporting V0 subunit d1)
- ARF6 (ARF GTPase 6)
